# OB-65-AI50_0.1uM

Organism: Homo sapiens
Source: Harmonizome dataset NIBR DRUG-seq U2OS MoA Box Gene Expression Profiles
Set type: drug perturbation
Association: gene-drug perturbation associations by differential expression of gene following drug perturbation
Measurement: gene expression by RNA-seq

Dose=0.1uM, Rgfp966, HDAC3 active-site competitive inhibitor;HDAC3 targeting HDAC3 (Novartis, 56650312)

Increased expression (7):
CSE1L, PPDPF, RPL31, RHOG, FBXW5, TNNT1, CLPP

Decreased expression (8):
- FKBP1C (FKBP prolyl isomerase family member 1C)
- SMG1 (SMG1 nonsense mediated mRNA decay associated PI3K related kinase)
- SLC25A25 (solute carrier family 25 member 25)
- EFTUD2 (elongation factor Tu GTP binding domain containing 2)
- MTHFD2L (methylenetetrahydrofolate dehydrogenase (NADP+ dependent) 2 like)
- KLHL12 (kelch like family member 12)
- AGTPBP1 (ATP/GTP binding carboxypeptidase 1)
- COG7 (component of oligomeric golgi complex 7)

Link: https://pubchem.ncbi.nlm.nih.gov/compound/56650312
